Organism: Homo sapiens
Source: Enrichr library HDSigDB Human 2021
Set type: gene signatures collected for Huntington's disease research
Resource: https://www.hdinhd.org/

Genes (1715):
PDS5A, LRRC2, CACUL1, CXXC5, SHTN1, ADCY8, RAD51B, MDGA1, PDE3B, CAPN2, CAB39L, UGGT2, HSD17B4, DAPK2, WDR19, SOX1, NCOR1, FMNL2, SPRED2, CSMD2, SPPL3, ANLN, CADPS2, PPM1E, PKD2,
KLHL5, AP1S2, STAU2, PCBP3, CTNND1, NECTIN2, DIP2C, SOBP, ADAM10, MARCKSL1, TLK2, ATP2C1, COMT, REEP3, SMYD2, PAG1, NUAK1, RASSF8, PDXDC1, PGM2L1, CASTOR2, KCNC2, KIF5C, ARID4B, CDK18,
LRRC28, ADCY1, GALNT16, PPP5C, CSGALNACT1, PCCA, PRKACA, ZEB2, SEMA3C, KIF21A, PRKG1, PTN, CCK, TVP23A, PDE1C, LAMP2, GNA11, NACC2, ATXN2, NTN4, MCUB, BRMS1L, ITCH, CHD7, NKAIN1,
ZNF608, TAF1B, PPM1K, NT5DC3, TMOD1, ADCY6, GTF2IRD2, TMEM130, MAP2, DENND5A, TRIM62, RASGEF1C, B3GAT1, NXN, FOXN2, AKT3, PRKAR1B, LPCAT2, RIF1, DDX6, PRPSAP1, PLCXD3, TNFRSF25, SYT14, STRN3,
TLE3, CRIM1, PCSK5, CHST11, TIPE3, ARHGAP28, CTBP2, FAT4, SYNGR1, ETS1, TTC9, KANSL1, GPI, RALGAPA1, RGMB, WDFY3, GPRC5B, UNC5C, RASA3, SYT17, L3MBTL1, TRPM3, CTNNA2, ATP13A2, PKD1,
ARHGAP6, RALGPS1, JDP2, SCG2, EMID1, ASXL3, CD36, MAP3K9, TNRC6A, CREBRF, ANKH, SLC5A11, COG5, PTPRZ1, PPFIBP2, PRUNE2, ANGPT1, PCBP4, ARHGAP23, ST8SIA6, KAZN, DHFR2, COLGALT2, ZNF536, FAM53C,
YY1AP1, AK3, MAGI3, SLCO3A1, GYS1, NCOA6, SLC39A11, ETV1, UBE2O, TMEM196, LCOR, AFG2A, ELAVL2, SCAF11, EFR3A, RHOQ, DTNA, KCNN2, G3BP1, PIP4P2, TF, ABHD2, PRELID2, PDXDC2P, ADGRA1,
KCNH2, GOLM1, MORC4, EML2, FDFT1, ELAVL4, MORF4L1, CACNG7, CA8, NDRG3, HSPA4, HOMER2, PACSIN2, NAAA, SLC9A9, GRM8, FBLN7, LRRC23, ABL1, PTPRJ, NFE2L2, CDK14, CCDC85A, TRPC4AP, ATP9B,
MFN1, ST3GAL4, PI4KB, ADAMTS19, TMEM41B, OSBPL5, SNRPN, DDAH1, ITSN2, SLC6A1, ANK1, SH3KBP1, ERBB4, ANKRD11, CNN3, PRKCB, ASRGL1, SYNRG, MACROD1, DNER, CLASRP, MTURN, CYGB, DNMT3B, ZNF483,
ATXN10, DYNC1LI1, SPAG9, PLCG2, BRINP2, STAT3, NXPH1, CLMN, SWAP70, CAPZB, GPSM1, EPN2, CDK8, ARX, POU3F3, EEF2K, HNRNPA3, DMD, SPATS2, ARHGAP1, CEP85L, SLC6A15, KCNK3, ARHGEF6, COL4A4,
WASHC1, ABCC1, DIXDC1, PLEKHG5, SIRPA, FRMD4A, PTEN, USP44, DPP8, SLC7A14, RSBN1, MCC, PIP5K1B, PPFIA3, FOXN3, URI1, HACD1, ACVR1, DISC1, XPO6, UNC5D, APC, BACE1, WASH4P, IRAK3,
NLGN4X, NFIB, LMTK1, LUC7L3, CCBE1, FGD5, ZNF704, DHFR, PLXNA1, ADAMTS10, ABCA9, NKAIN3, ARID2, SH2B2, CALD1, ARRB1, NLGN4Y, LRCH2, PALLD, TMEM51, MXD4, ATF1, ARHGAP42, CBFA2T2, P3H2,
ABCC4, XYLB, RHBDD1, PCYOX1, PLCE1, SARAF, FAIM2, RND3, INSIG1, ITPK1, TBKBP1, PRPSAP2, FNDC3B, TAOK1, IRS2, COTL1, OXCT1, SRPK2, AK5, KRAS, BCAT1, CACNG8, PHIP, SEMA4D, EPHA5,
ELFN1, INPP5F, PAPOLA, LAMA3, KLF13, INO80D, NEBL, PLEKHH1, BICD1, KCNG2, CNTN3, KIF1A, FSTL1, SYNPR, LYPD6, RELN, PPARA, HDAC1, ARHGAP17, PCDH11Y, GRK5, WASF2, NRXN3, GFAP, JADE3,
MAP3K5, RFTN1, MAGI1, TTC39C, MAN1C1, NCKAP5, MICU1, UBR4, GRIP2, FAXDC2, INSR, PHF14, BTBD2, ITGB1, THUMPD2, FXR1, ZNF445, DAAM1, KIAA1671, HPSE2, SCG3, ZNF652, PPM1H, PANK3, OSBPL6,
ACADL, DICER1, GAB1, SOX5, EMB, WASHC4, MACO1, ZFP90, KLF12, CD99L2, LIMK1, VPS8, SPOCK2, RUSC2, SPHKAP, DLG5, ARMH4, NRIP1, PDHX, GRIN2D, SLC24A2, PLCH1, PRKAA2, SLIT2, SNX6,
TOGARAM2, RAB3B, HIPK1, GKAP1, POU6F2, DHRS7B, ABHD3, SLC6A11, BABAM2, HIVEP1, GNG4, TPK1, SOX2, RGS12, SEZ6L, NASP, CYTH1, CHRDL1, SSH1, TRIM2, SYT9, SVEP1, CACNA1D, PXDN, YEATS2,
PNPLA6, NBL1, RBL1, SIPA1L3, FERMT2, JAKMIP2, RBFOX2, MAP1B, HAPLN1, UBAC2, PHKB, KCTD12, SERINC5, FREM2, KCNK12, UHRF2, SETBP1, RNGTT, GRM1, TMEM65, UPP1, DUSP10, MGAT5, RYR1, PID1,
BTG1, DPF3, EBF4, CA2, AGTPBP1, RNF169, MEF2C, ABCD2, SLC25A12, SCMH1, LNPEP, MAP4K3, DST, PLD3, MNDA, CDH10, KANK1, PKNOX1, CRB1, ZBTB20, DZIP1, POLB, ZNF641, MAST2, NEK1,
SHISA9, SAFB2, NPLOC4, VEZT, LTBP1, KRIT1, SLC7A5, ATF2, ERBIN, HMGCS1, GPR137C, TYW1B, GRIK1, RPS6KA3, CDH13, EIF2AK2, SPAST, DCUN1D4, SPOCK1, VCAN, CNTNAP4, MCU, ALDH2, DSEL, FBXL20,
RTN4RL1, ARID5B, NFIC, NQO2, CRK, LRRC37A, TGFBR3, SH3PXD2B, VWC2, CASTOR3P, GLRA2, HIVEP3, GRIK4, WIF1, ELFN2, ENC1, FAM193B, NEK7, BCOR, LURAP1L, EYA4, PDGFC, MRPL41, SRGAP3, VRK2,
KCNH7, CHSY3, TEAD1, GALNT17, INPP5B, ARHGEF11, COL19A1, RUSC1, YES1, PHYHIPL, HIP1R, LDLRAD3, IFT172, AMN1, FRMPD4, RAB3C, XKR4, SMOC1, GON4L, GPR176, ADGRL2, STIM1, AMPH, RGS7, DTX1,
EPHB2, CRTAC1, RAB37, FGF13, CREG2, ACOT7, NEXMIF, GRIN3A, CDC27, CDC14B, CNTNAP3B, DDHD1, SLC38A1, PLA2G4C, MRPS6, FOXO1, PGBD5, CDK12, TSHZ2, SRCIN1, TCF12, ATP1B2, GNAI2, CNTN4, CHRM2,
GAB4, HDAC5, PSMD5, KNDC1, HEG1, NUP210, CDKL1, SLC4A7, DIP2B, CBFB, PLPP1, PHF10, DLGAP1, SNTG2, EPHA3, CACNG3, IGDCC3, ZBTB7C, MAPT, NPRL3, TPP2, SKAP2, ANO4, ARB2A, RAB3IP,
OSBPL3, PTPN4, RPL37A, CNTNAP5, QRICH2, SAMHD1, PLS3, NRP1, CFAP161, LARP1, ZNF618, ZFHX3, SHANK1, CTNNA1, LIMS1, TRNAU1AP, CAMK2N2, MLXIPL, REPS2, CCNH, CACNA1G, GSK3B, SLC24A4, DOCK9, NSD1,
HOOK3, PIK3CD, BCAS3, DPY19L3, FAM110B, FUBP3, MINDY2, IRAK2, COL18A1, FBN1, LIMCH1, EXOC2, SYT13, EZH1, ERC2, GLRA3, PPP4R1, ADARB2, MYCBP2, GLDC, DPYSL2, RAB39A, RBX1, ARFGEF2, DOC2A,
GNAI1, FMN2, EPDR1, MT-ATP8, LDLRAD4, APPL1, ANK2, SLC44A2, SLC35F4, KLHL32, SAMD3, USP13, NFASC, FGFR1, DCAKD, LRRC63, ENPP2, CHRM3, SYN1, RAI14, TRPC5, GNA12, WWP1, GTF2IRD1, EIF4G3,
LRRFIP1, NGF, AJAP1, PPM1F, SASH1, SNX30, NR3C1, TOR1AIP1, BEAN1, LINGO1, ARFGEF3, IGF1R, SHANK2, ZNF250, COL4A2, DOCK5, ANKFN1, TTBK2, HINT3, CHRNA7, FLOT2, ST3GAL6, HDAC9, DSCAM, REPS1,
ARNT2, POLR2F, SLC1A4, THRB, SLC25A42, LRFN2, MAPKAPK2, MEGF9, HBP1, MEGF11, IGSF21, SEM1, IRS1, ASAP3, SMIM17, TOM1, KAT6A, LRSAM1, OPHN1, ADCYAP1R1, GAB2, NHS, ARGLU1, RORB, PTBP2,
CMSS1, PTPRD, TEK, MROH1, TMEM230, PPFIBP1, EIF3L, LRRN3, CCDC125, BICRAL, CAND2, ACSL3, SSH2, HSD17B12, REV3L, CSPP1, AHDC1, CLSTN2, SH3RF1, SOS1, SCN9A, KITLG, HAP1, PCGF5, KCNMA1,
ATRX, SEMA6A, GSE1, PGAP1, SOX6, GABRA1, KANSL1L, COL12A1, MGAT4C, PLD1, NTM, DPYSL3, SULF2, SLC1A2, LINGO2, FRYL, TRIM67, CHM, YPEL2, PPP1R1C, ADAMTS6, NSD2, RBM6, PLEKHG1, KPNA6,
PPP2CB, CUL4A, CNTRL, SMARCB1, SALL1, ZMAT4, KCND3, IGFL2, CYFIP1, HIPK3, PPP6R3, SS18, TMEM144, SPOPL, PLOD2, ZDHHC14, SESTD1, MED13, PPCDC, HIP1, PDZRN3, CERCAM, SHROOM4, DLG2, PSPC1,
ZCCHC17, SMURF1, CDS2, TSC22D2, GFPT1, RAB31, CEP350, SLITRK3, HSPA4L, CLVS1, HIPK2, MICAL2, TIMP2, GAN, NUFIP2, RAB11FIP1, LRRFIP2, NF1, ITPR2, ANKS6, CC2D2A, TMTC2, TFDP2, TRIM24, FMNL3,
PRKCE, COL25A1, TSPAN14, CNTNAP2, CDH6, SYN2, CREB5, PAFAH1B2, CLIP2, NR2F1, LPIN2, REEP1, FRMD3, CCNG2, NINL, SCN7A, WASH3P, PPIE, PARP11, KIF1C, FAM81A, SYT16, RIN2, LRRC37A2, NTRK2,
LRP8, HDAC7, CNTNAP3, NPC1, TCERG1L, RTN3, MICAL3, TMEM245, RNF144B, RAD21, SHISA6, DSCAML1, DGKG, CNTNAP3C, TCAF2C, ANKRD55, ABCA1, CDC5L, EEA1, PPP4R2, AFDN, RAB12, ARHGAP29, SLC30A10, GOLIM4,
MSRB3, ARHGAP31, IGF1, DMTF1, GLB1, KIRREL3, RAB27B, FGF17, BASP1, LRRTM2, TMEM200C, RMND1, ERO1B, LRRC37B, ACACA, RPL37AP8, ARHGEF12, PTK7, EPB41L5, NPM2, ADAMTSL1, ARNT, LHFPL4, KCNB2, LRRN2,
BRSK2, PTAR1, RNF157, BTBD8, GBF1, NRG3, LCORL, SEL1L3, EFNA5, CTXND1, ARHGAP35, CMIP, VOPP1, MAPK9, ROR2, PRKX, CPNE9, SMARCA2, GLIS3, HDGFL3, WAC, SNED1, GSDME, NUB1, NRP2,
PARP8, CCDC88A, INTS4, PNPLA7, RXRA, BIRC6, TRIM8, DTX4, PPM1L, LRRC3B, VPS13D, ST6GALNAC3, PRKY, N4BP2, CPNE2, PCDH11X, ARHGAP5, CECR2, ANKRD24, KLF7, ATP6AP1L, LY6H, ADRA1B, CAMK2G, SLC35E4,
ADAMTS17, IL6R, SFMBT2, MYO9B, PDSS1, CPNE8, ADNP, APOLD1, SOX13, NECTIN1, GULP1, CAPN5, TBC1D4, NXPH2, NCOA3, EGFR, ANKRD29, SLC26A3, SETD5, CCSER1, RABL6, SMARCA4, SNCB, SNAP91, PITPNC1,
NAP1L4, EEPD1, PDIA2, NAE1, PRNP, MANBA, SUPT3H, GARNL3, SLC7A1, GTF2IRD2B, NOL4, MBOAT2, CNOT2, PEA15, ZBTB4, PYHIN1, PRDM2, JADE2, FBXO31, NGLY1, BRF1, TRPC1, MAP7, UBE2K, TRIM36,
TMOD3, GPRIN1, STRIP1, ARRDC3, HECTD4, FAM193A, UBXN2A, CNNM2, NCOR2, SEC24B, SLC20A2, PITPNA, SPIRE2, GLCCI1, STAT5B, EPB41L4B, SERPINB6, EPB41L3, TYW1, TNR, PLPP7, WWOX, GOLPH3, NRIP3, IGFBP5,
IGF2BP3, FYN, TBC1D1, BANP, QTMAN, ABHD12, ATP8A2, RARS2, CEACAM19, BAALC, ZDHHC21, TTC39B, LGR4, ELOVL5, ANXA7, GPR161, FBN2, ACBD5, PISD, KLHL24, RASGRF1, PLOD1, CCNI, RNF19A, GCNT2,
MB21D2, NCOA2, SMG6, RAB8B, PTH2R, PAK2, RASGRF2, TSPYL2, CA3, UNK, PKP2, RBM5, IRF2BP2, PKNOX2, MTUS2, OSBPL1A, APBA1, GPR12, BCL7C, SORT1, SCAMP5, JAK2, BACH1, TOM1L2, IGLON5,
CALB2, ST3GAL1, EDIL3, NARS2, ARFGAP3, HUNK, NELL1, CC2D1A, EVA1C, NAP1L3, IFT52, GIGYF2, TACC1, PEX5L, ARHGAP24, NDRG1, RNF11, TRPC3, BCAR3, FREM1, MSI2, SLC22A3, WTIP, L3MBTL4, HTR2C,
ZHX2, SLC44A5, FAM13B, RHOT1, TENT4B, SH3PXD2A, MTMR3, CUEDC1, SCAPER, RRAS2, SH3GL3, PHLDB1, SERINC1, BRD4, ADAMTSL3, HSP90AB3P, IGFL4, ITM2B, BMP7, ASIC4, TTC28, DYRK1A, MAST1, KLHDC4, FAM222B,
DNM3, TSHZ3, LRP6, ZNF521, KIF2A, DELE1, CDK5R1, DRC8, CCDC66, UNC5B, ITPKB, KCTD6, LGR5, ANXA6, FBXO42, MPDZ, STK32B, PCDH19, FCHSD2, LANCL1, ADAMTS9, ZSWIM5, PCDH15, BSDC1, PLXNC1,
GRIA1, LHFPL2, BARD1, FGF2, SMAD9, CTNNB1, USP33, VPS13C, TP53I11, ADAM22, HNMT, GABBR2, GXYLT2, DGKD, ENSA, PROX1, ASPH, ACACB, ST18, NCS1, IGFL3, ACVR2A, CERS4, LRIG1, ASTN2,
ANKS1A, ABR, TENM3, LMBRD1, MYH14, ZDHHC20, TOX2, HFM1, MAP4, PLD5, BICDL1, CSMD1, PRSS12, SLC27A6, WDFY2, HERC4, FAT1, DNAJC6, SRRM4, SDK1, NPTXR, TRPC4, IST1, SCYL2, EPS15,
HMGN3, SLC22A23, ATP6V0A1, LPP, KCNJ6, DNAJB2, PCDH9, PTPN12, TACC2, SRRM2, SLC2A9, XIAP, CAPS2, ST8SIA5, DACT3, PODXL2, FRMPD1, NME9, SLC27A1, PXK, PPP2R5E, CXCL14, CHCHD6, CNRIP1, SLC6A6,
EPS15L1, CNTN1, UBE2QL1, ELAVL1, MAOA, KIF3C, ANKRD13C, FBRSL1, PTGES3, TRIM37, ASS1, ULK2, PGRMC1, KCNC4, KCNH5, PCED1B, PLS1, TMEM184B, HSP90AB1, CYLD, USP34, ATCAY, TUBGCP5, SLC26A11, SBK1,
TCF4, B4GALT6, CSAD, ZNF600, STX7, NCALD, NPAS1, RPA1, ADRA1A, QKI, ZNF280D, HERC2, NNMT, ASTN1, PAPSS2, IL12RB2, SCARB2, RAB30, CHD6, MICALL2, FNBP1, DEPTOR, PBX4, SLC12A5, GNG2,
PIP4K2A, LRRC1, TXNDC16, SLC25A48, INPP4B, OSTM1, SPEN, LAMA5, UBR1, HS3ST4, PLEKHM2, DNAH14, PCDH8, EIF4E, DOCK4, TLK1, KCNJ3, DENND2A, ZBTB46, GFRA2, KLHL1, TMEM132C, CLASP2, ZNF292, WASF3,
NOL4L, NDST4, PIK3CA, MACF1, KBTBD12, PRDM16, KCNK10, CMTM8, XXYLT1, MKLN1, TNRC18, SIDT1, KMO, ACOT9, TMX4, SLC43A2, PSMA1, MOB1B, PIEZO2, FRMD5, SMPD4, SEMA5A, PLCB4, UBA3, KDM6A,
ARIH1, SGPL1, CDC42EP3, CHD5, ARHGAP12, IGDCC4, SLC4A10, CCDC138, AFMID, HIF3A, MATN2, HS6ST3, FIGN, NR3C2, SIRT2, MAP4K4, POU2F1, FARP1, CHRM5, BPTF, CCDC136, MICOS10-NBL1, CHRNA4, TRAF3, ACER2,
BCL6, SPIRE1, PTPN3, RGS6, RASSF3, THEM4, HDAC4, PREX2, ARHGAP21, SYT4, TLE2, GNG12, CHRFAM7A, EXOC7, PHACTR4, RPH3A, PRMT8, ACOT11, RAPGEF3, CASK, JAKMIP3, ANKRD44, NCK2, SNX3, RNF144A,
TMEM165, VSNL1, ROR1, KIDINS220, PPP3CB, TMEM108, HPCAL1, STK40, NCAM2, FBXO27, MYT1, TNS3, LONRF3, TCAF2, SLC5A8, SNX7, SAMD5, PLPPR5, RAB1A, PDE4D, LRRC37A3, SLC4A8, GDA, CLIC4, GGT7,
MAPRE2, OLFM2, SIPA1L2, TPST2, PDGFD, ZYG11B, ZCCHC14, TNPO2, FGD1, DOK5, FAM13C, CEP68, PLBD2, MAP3K10, RASGEF1B, RNF24, NETO2, ADGRV1, CDC73, TAF15, YWHAG, RUNX2, MAP2K4, MAPK8IP3, SVOP,
MAST4, ABCC8, LAPTM4B, ZFYVE16, SMARCAL1, DCHS2, MPPED1, SLC29A4, RYK, HACD3, LARP4, PHF21B, TMEM132D, DAB1, CLMP, GRIK3, PDE1A, CLU, CLSTN1, P4HA1, STK39, GDAP1L1, TGFB2, RALBP1, IRF2,
EXT1, PXN, TMEM163, PRKAR2A, LRCH3, LHFPL6, CDC42BPA, SLITRK4, MAP3K4, SNX1, ADCY2, MTCL2, KCTD8, HS3ST2, GOLGA3, TOX3, KIF26B, SPATA6L, ASAP1, RAPH1, SENP6, HSPB8, SNRK, GIPC2, EPHX2,
ARHGEF28, RASA1, PLXNB2, TP53BP1, ABLIM3, HRH1, NR2E1, MED13L, CDK5RAP2, MIB1, THSD7A, AVEN, CDH20, SREBF2, CDC14C, RERE, SRGAP2, MMP24, NFIX, TM7SF3, GATAD1, TSPAN18, PDE8A, AP4E1, ERGIC1,
SAMD4A, CPQ, COL26A1, ROBO2, VWC2L, ARL4C, ZNF423, GREB1L, SLC38A2, ZMIZ1, DDR2, UBASH3B, PRICKLE2, VGLL4, SLC35G2, CCND2, NUP160, PARVA, P2RX7, PDE4B, RICTOR, SP1, NFIA, CUX2, CHORDC1,
NOS1AP, WDR45B, SHC3, CACNG2, CNTFR, ZBTB16, BIRC8, RHOBTB1, AMER2, PMS1, CLHC1, BAIAP3, MAP4K5, PHTF1, MARK3, SNX10, WASH2P, OPRK1, PFKFB4, MPP2, MCF2L, ILF3, CASC3, NR2F2, UPF3A,
CCND3, MGLL, PELI2, ANO5, TSLIG1, RANBP17, KLHL42, DGCR2, GALNT9, PPP3CC, ELOVL2, SENP7, GAD1, IKBKB, DOCK10, KIAA0319, POLE, IQGAP2, MYO16, VAV2, ALDH7A1, APPL2, CTTNBP2NL, LIPA, LRRC39,
GRIA4, MORF4L2, LRRC58, FGFR2, IL1RAPL2, AFF2, ZEB1, KIFAP3, KIAA0513, KDM2B, CYFIP2, GNAS, UTRN, WASH6P, MYRIP, MAF, GRK3, TPST1, USP9X, SDK2, FEZ1, OSBPL9, SSTR2, ITSN1, USP54,
UBXN7, PTPRS, ITGB5, MAML2, TTC19, EEF1D, TNRC6B, SKA2, MYO5B, ABLIM1, SNURF, GAREM1, B3GALT2, HMBOX1, ARG2, PPP6R2, PIP5K1A, ING5, ZNF493, TCP11L2, NREP, PTPRA, ACVR2B, SORCS3, NPAS3,
PCCB, OLFM1, CCDC178, ADAM33, ELAVL3, ITGA8, HTRA1, MBP, CCNJL, RSU1, KIF13B, DMXL1, CORO1C, BTBD7, ANKRD50, FRMPD3, CCP110, RAB6B, PSD2, SMARCD3, TMTC4, CXXC4, BRI3BP, ZFR2, KCNQ3,
ABI1, PAK3, DNM2, KLF3, CSNK1D, ABCA5, SYTL2, SH3RF3, STX8, MAPK8, GABRB2, AIG1, OTUD7B, DPY19L1, SMIM14, RDX, AFF3, RBMS3, RASSF4, ABTB2, AKAP6, GATAD2A, PTPRE, KCTD15, FOXP1,
PARM1, KDM4B, RNF220, UBE2H, NAV3, ECE1, RUFY2, XPO7, CNTN6, COLQ, SPATS2L, CPSF6, WDR82, TDRD7, CA10, TAF4, CEP170, MAD1L1, ABI3BP, FBXL7, PLPP4, ANKRD12, MTCL1, ATF7IP, AGPAT4,
CALCOCO2, SHC2, LDB2, ZNF880, RNF170, FUBP1, RYBP, UNC13C, ATG7, IGF2R, AP2A2, DACH2, HPCAL4, THSD7B, CPEB3

Set: Genes Up-Regulated In Foxp2/Olfm3-expressing Neurons Of HD Patients Vs Control PMID32681824
Study: PMID:32681824
